Organism: Homo sapiens
Source: Enrichr library LINCS L1000 Chem Pert
Set type: genes differentially expressed after treatment with a drug or compound
Resource: https://clue.io/

Up-regulated or higher (32):
ADH5, APBB2, ASRGL1, BMP15, C2CD5, CDH2, CDH3, COPS8, COPZ2, CR2, CYP3A43, DICER1, DR1, DTNA, ERC2-IT1, GRID2, HAVCR1, HEY1, JUN, KCNF1, LSM14A, MNAT1, MYDGF, NAXD, NOLC1,
NOTCH1, NQO2, PTK2B, RENBP, SNCA, TCF7, TRIM13

Down-regulated or lower (19):
ACOT7, ALDOA, APOC4, ARHGDIA, ASGR2, BMAL1, CCNF, CLEC1B, FUT9, IPO7, LAMB4, LHCGR, OPRM1, PRDM2, PRKCI, RREB1, SLC26A1, SMYD3, TMEM267

Set: CPC006 A549 6H-tipifarnib-p2-10.0
